Organism: Homo sapiens
Source: Enrichr library RummaGEO DrugPerturbations 2025
Set type: genes differentially expressed after treatment with a drug or compound
Resource: https://rummageo.com/

Up-regulated or higher (1576):
AAAS AACS AAMP AARSD1 ABCF3 ABHD5 ABITRAM ABLIM3 ABT1 ACAA2 ACAD8 ACD ACIN1 ACOT8 ACOT9 ACSF3 ACTR8 ACYP2 ADCK2 ADPRS ADRM1 AHSA1 AIMP1 AKAP17A AKAP8
AKIRIN2 AKR1A1 AKR1B10 AKR7A2 AKT1S1 AKTIP ALDH6A1 ALDH9A1 ALG2 ALKBH3 ALKBH7 AMPD2 ANAPC10 ANKRD11 ANKRD40 ANKS3 ANP32B ANXA1 ANXA5 AP2A2 AP3D1 AP3S2 AP4M1 AP5S1 AP5Z1
APBA3 APBB3 APOL2 APRT ARF1 ARF4 ARF5 ARFGAP1 ARFGAP3 ARFIP2 ARFRP1 ARG2 ARGLU1 ARHGAP22 ARHGEF1 ARHGEF2 ARID5A ARIH2 ARL16 ARL2BP ARL3 ARL8A ARMCX3 ARMCX6 ARPC1B
ARPC5L ARSG ARVCF ASMTL ASNS ASPHD2 ASPSCR1 ATAD3A ATAD3B ATF4 ATG101 ATG12 ATG2A ATG3 ATG4B ATOSB ATP5MK ATP5PB ATP6V0B ATP6V1E1 ATP6V1F ATPAF2 ATXN10 ATXN2L ATXN7L3
AUH AURKAIP1 AZIN2 B4GALT2 BACC1 BAG1 BAG3 BAG6 BAHD1 BAK1 BANP BBC3 BBOF1 BCAS2 BCKDHA BCL7B BET1 BET1L BGLAP BHLHA15 BLOC1S2 BLVRA BLVRB BLZF1 BMAL1
BMERB1 BNC1 BNIP1 BOD1 BOLA1 BOP1 BORCS7 BPGM BRAT1 BRD1 BRD2 BRD4 BRF2 BRIX1 BSDC1 BTBD10 BTBD6 BTG3 BUD31 C11orf58 C15orf61 C19orf12 C1orf122 C1orf174 C1orf35
C1orf50 C1orf52 C22orf23 C8orf76 CAAP1 CALCOCO2 CAMSAP1 CAMTA1 CAMTA2 CARD16 CARD19 CCDC12 CCDC124 CCDC163 CCDC167 CCDC174 CCDC22 CCDC28A CCDC40 CCDC59 CCDC90B CCDC91 CCDC92 CCM2 CCNB1IP1
CCNDBP1 CCNK CCNL1 CCNO CCNQ CCSER2 CCT4 CD163L1 CD2BP2 CDC123 CDC16 CDC26 CDC27 CDC34 CDC42EP1 CDC5L CDH15 CDK10 CDK11B CDK16 CDK2AP2 CDK7 CDK9 CDKN2B CDR2
CDR2L CEBPG CENPT CEP164 CEP170B CEP95 CFAP20 CFAP298 CFAP410 CFAP77 CFDP1 CGRRF1 CHCHD2 CHCHD5 CHERP CHIC2 CHKB CHMP1A CHMP4B CHMP5 CHST7 CHTOP CIAO2B CIAO3 CIB1
CIC CIMIP2C CIRBP CIRSR CISD1 CKS1B CLBA1 CLDN15 CLINT1 CLIP1 CLK3 CLPP CLTB CMC2 CMIP CMSS1 CMTM3 CNBP CNOT3 CNPPD1 COG1 COG6 COG7 COG8 COMMD1
COMMD5 COMMD7 COPB1 COPB2 COPE COPS5 COPS7A COPZ2 COQ10B COQ4 COQ6 COQ9 COX14 COX19 COX5B COX6A1 COX7A1 COX7A2 COX7A2L COX7B COX7C COXFA4 CPNE1 CRBN CRCP
CRYBA2 CSNK1E CSNK2B CSRNP1 CTBP2 CTDP1 CTU1 CTU2 CWC25 CXCR3 CXXC1 CYBA CYCS CYP2D7 CYP4A11 CYSRT1 CYSTM1 CYTH2 DAD1 DAZAP1 DCTN2 DCUN1D5 DDA1 DDIT3 DDIT4
DDTL DDX18 DDX19B DDX27 DDX49 DDX50 DDX54 DDX56 DEDD2 DENND6B DESI2 DGUOK DHDDS DHX16 DHX30 DIABLO DIPK1B DIS3 DLGAP4 DMAC2 DMAP1 DNAAF8 DNAJA2 DNAJA3 DNAJB1
DNAJB2 DNAJB6 DNAJB9 DNAJC12 DNAJC2 DNAJC30 DNAJC5 DNAJC7 DNAL1 DNPEP DNTTIP1 DOK1 DOK4 DORIP1 DPH2 DPH7 DPM1 DTD1 DUS1L DUSP11 DUSP12 DUSP22 DUSP5 DUSP7 DVL1
DXO DYM DYNC1I2 DYNC1LI1 DYNC1LI2 DYNLT1 DYRK3 DYRK4 ECHS1 ECSIT EDC4 EDF1 EEF1AKMT4 EEF1AKMT4-ECE2 EEF1B2 EEFSEC EEIG1 EGFL8 EGLN2 EHD4 EIF1 EIF1B EIF2A EIF2B4 EIF2B5
EIF2S2 EIF3A EIF3B EIF3G EIF3J EIF3M EIF4E2 EIF4EBP1 EIF4G1 EIF4H EIF5 EIF5AL1 EIF6 ELAVL3 ELL ELOB ELOC ELP5 EMC6 EMC9 EML2 ENDOV ENKD1 ENY2 EOLA2
EPB41 EPS8L2 ERCC1 ERH ERI3 ERICH1 ERVK3-1 ESS2 ETF1 ETV5 EWSR1 EXOSC1 EXOSC4 EXOSC5 EXOSC8 FAAP100 FABP3 FAHD1 FAM120AOS FAM133B FAM161A FAM174B FAM174C FAM177A1 FAM193A
FAM220A FAM24B FAM32A FAM50A FARSA FASTK FBXL12 FBXL15 FBXL6 FBXO16 FBXO25 FBXO32 FBXO4 FBXO8 FBXW5 FHIP1B FHIP2B FIP1L1 FKBP2 FKBPL FLII FLT3LG FN3KRP FNTA FOXRED1
FRG1 FRMD8 FSAF1 FTH1 FTSJ1 FUNDC2 FUS FXR2 FYRD1 GABARAP GABARAPL1 GABARAPL2 GABPB1 GADD45A GADD45GIP1 GAK GALE GALK2 GAPVD1 GAR1 GARS1 GATAD1 GATD3 GCLM GDF15
GDI1 GDI2 GEMIN7 GET3 GET4 GFER GFPT1 GFUS GGA1 GGNBP2 GGPS1 GHITM GID8 GIGYF1 GIT1 GLRX3 GLTP GMPPA GMPPB GMPS GNAI2 GNE GNG5 GNL3 GNPNAT1
GOLGA2 GOLGA4 GOLGA8B GOLPH3L GOLT1A GOPC GORAB GORASP2 GOSR2 GPANK1 GPN2 GPR179 GPR75-ASB3 GPS2 GPT2 GRK2 GSDME GSK3A GSR GSTO1 GTF2B GTF2E2 GTF2F1 GTF2H4 GTF2IRD1
GTF3A GTF3C5 GTPBP1 GTPBP2 GTPBP6 GUCD1 GYPC H1-0 H1-2 H1-4 H2AC19 H2BC12 H2BC14 H2BC3 H3-3B H4C15 HAPSTR1 HAUS2 HAX1 HCCS HDDC3 HELZ2 HEMK1 HEPACAM2 HERPUD1
HES6 HGS HIKESHI HINFP HIP1R HMGCL HMOX1 HNRNPA0 HNRNPDL HNRNPL HNRNPLL HOXB2 HPS6 HSCB HSF1 HSP90AA1 HSPA1A HSPA1B HSPA9 HTD2 HTRA2 ICAM3 IDH2 IER2 IER3
IFI35 IFRD1 IFT20 IFT25 IFT27 IFT43 IGHMBP2 IKBKG IL6 ILF2 ILF3 ILKAP IMPDH1 INF2 ING3 INO80C INPP1 INPP5A INPP5B INPPL1 IP6K2 IRF2BP2 IRF7 ISCA2 ISOC2
ISY1-RAB43 ITGB1BP1 ITM2C ITPA ITPKA ITPKC JMJD4 JMJD6 JMJD7 JOSD2 JTB JUND KAT5 KAT8 KATNB1 KCNG1 KCNH8 KCNK6 KCTD11 KCTD14 KCTD5 KCTD9 KEAP1 KGD4 KIF16B
KIFBP KIZ KLC1 KLC4 KLF13 KLF6 KLHDC2 KLHDC3 KLHL22 KLHL26 KLHL35 KMT5A KPNA4 KRABD4 KRCC1 KRT10 KRT9 KRTAP5-10 KTI12 KXD1 LAMTOR2 LAMTOR5 LARP1B LARP6 LARP7
LCMT1 LDLRAP1 LENG1 LGALS3 LIAS LIMS1 LIN37 LONP1 LRRC1 LRRC41 LRRC42 LRRC47 LRRC49 LRRC59 LRSAM1 LRWD1 LSM1 LSM4 LSM7 LTO1 LUC7L LUC7L2 LURAP1L LVRN LYPLA2
LYRM4 LZTFL1 LZTR1 LZTS3 MAD2L2 MAF1 MAFF MAFG MAFK MAGED2 MAGEH1 MAGOHB MAIP1 MALSU1 MAMDC4 MAN2C1 MANF MAP1LC3A MAP1LC3B MAP2K7 MAP3K11 MAP4 MAPK7 MAPK8 MAPK8IP1
MAPKAP1 MAPKAPK2 MAPRE3 MARK4 MAST2 MAU2 MAX MBD1 MBD4 MC1R MCEE MCTS1 MDP1 MEA1 MED10 MED15 MED16 MED19 MED25 MED26 MED29 MED30 MED31 MED8 MEF2D
METAP2 METRNL METTL1 METTL22 METTL6 MFAP1 MGRN1 MID1IP1 MIDN MIOX MITD1 MKRN2 MLH1 MLXIP MMADHC MMUT MOB2 MOB3C MOCOS MOCS3 MOGS MON1A MORC4 MORF4L1 MORF4L2
MPC1 MPC2 MPG MPHOSPH10 MPHOSPH8 MPST MPV17L2 MRGBP MRM3 MROH8 MRPL10 MRPL13 MRPL16 MRPL3 MRPL33 MRPL37 MRPL39 MRPL4 MRPL40 MRPL41 MRPL47 MRPL49 MRPL52 MRPL54 MRPL55
MRPL58 MRPS16 MRPS18A MRPS18B MRPS2 MRPS22 MRPS30 MRPS33 MSANTD3 MSTO1 MT1E MT1F MT1G MTCH1 MTFP1 MTFR1 MTG2 MTHFD1L MTHFD2 MTMR14 MTRFR MUTYH MVB12A MVD MXD4
MYBBP1A MYC MYG1 MYNN MYO9B MZT2A MZT2B NAA20 NAA35 NAGK NAIF1 NANS NAPSA NAT9 NAXD NBDY NCAPH2 NCK2 NCKIPSD NDEL1 NDRG1 NDUFA1 NDUFA11 NDUFA12 NDUFA13
NDUFA6 NDUFA8 NDUFAB1 NDUFAF2 NDUFAF5 NDUFB11 NDUFB4 NDUFB7 NDUFS4 NDUFV1 NDUFV3 NECAB3 NELFA NELFE NFKB1 NFKBIB NFXL1 NFYC NGDN NGEF NGRN NICOL1 NIFK NKAP NKAPD1
NKIRAS2 NME6 NMI NMT1 NOL7 NOP14 NOSIP NPAS2 NR1H2 NRBF2 NRBP1 NSFL1C NSMCE2 NSRP1 NSUN5 NTMT1 NUB1 NUBP2 NUDC NUDT14 NUDT16L1 NUMB NUP54 NUPR1 NXT1
OARD1 OAZ1 OGFOD1 OPTN ORAI2 ORC3 OSBP OSBPL2 OSER1 OSGIN1 OST4 OTOS OTUD5 OVCA2 OXLD1 OXSM PAM16 PAQR6 PARL PARP6 PCBP1 PCGF1 PCGF3 PCIF1 PCYT1A
PDAP1 PDCD10 PDCD4 PDCD5 PDGFA PDLIM7 PDPK1 PDRG1 PDXDC1 PEF1 PELO PET100 PEX14 PEX16 PFDN2 PGGHG PGM3 PHETA2 PHF1 PHF24 PHF5A PHPT1 PHRF1 PICK1 PIDD1
PIERCE2 PIGH PIH1D1 PIP4P1 PITHD1 PITPNA PITPNM1 PJA1 PKMYT1 PKN1 PLAA PLEKHF1 PLEKHJ1 PLEKHM1 PLEKHM2 PLK3 PLLP PMAIP1 PMF1-BGLAP PMM1 PMM2 PMPCB PNKP POLD4 POLGARF
POLR1B POLR1H POLR2G POLR2I POLR2J POLR3C POLR3D POLR3E POMP POP7 PPA1 PPARA PPID PPM1K PPOX PPP1R12C PPP1R13L PPP1R14B PPP1R15A PPP1R18 PPP2CB PPP2R2A PPP2R3B PPP3CC PPP4C
PPP5C PPP6R1 PPY PRCC PRDM11 PRDX1 PRDX5 PREB PRKAB1 PRKAB2 PRKAG1 PRKRA PRMT1 PROC PROSER2 PRPF19 PSMA1 PSMA2 PSMA3 PSMA4 PSMA5 PSMA6 PSMB1 PSMB2 PSMB4
PSMB5 PSMB8 PSMB9 PSMC2 PSMC3IP PSMC4 PSMC6 PSMD3 PSMD4 PSMD6 PSMD7 PSMD8 PSMD9 PSME1 PSMG1 PSMG2 PSTK PTBP1 PTGES2 PTOV1 PTP4A2 PTPDC1 PTPMT1 PTPN1 PTPN2
PTPN23 PTRH1 PTRH2 PTS PUF60 PUSL1 PWP1 PWWP3A PXDC1 PYCR1 PYCR2 PYCR3 PYM1 QRICH1 RAB1A RAB24 RAB32 RAB33A RAB39B RAB3IL1 RAB43 RAB4B RAB5A RAB5C RAB5IF
RAB6A RAB9A RABAC1 RABGGTA RABGGTB RAD23A RAD51 RALA RALY RARS1 RASSF1 RAVER1 RBM10 RBM34 RBM39 RBM42 RBMX2 RBX1 RCHY1 RECQL4 RELA REXO2 REXO4 RFC2 RFNG
RFXANK RGCC RGPD8 RGS10 RGS3 RHBDD3 RHEBL1 RHOC RHOD RHOF RING1 RIOK2 RIPK2 RMC1 RMND5B RMP24 RNASE3 RNASE7 RNASEH1 RNASEH2C RND3 RNF10 RNF113A RNF126 RNF181
RNF216 RNF25 RNF31 RNF5 RNF7 RNMT RNPS1 ROBO3 ROMO1 RP9 RPAIN RPF1 RPL34 RPL35A RPL36AL RPL41 RPL9 RPP21 RPP38 RPS11 RPS17 RPS19BP1 RPS29 RPS6KA5 RRAD
RRAS RRAS2 RRP12 RRP1B RRP8 RRP9 RSAD1 RSL1D1 RSL24D1 RSPRY1 RTCA RTRAF RUSC2 RUSF1 RWDD1 RWDD2A RXRB S100A11 S100A13 S100A6 SAFB SAFB2 SAMD4B SAP18 SAP30BP
SARM1 SARNP SARS1 SART1 SBDS SCAF1 SCFD1 SCO2 SCYL1 SDHAF2 SDHB SDR39U1 SEC11C SEC13 SEC14L2 SEC16A SEC22B SEC23A SEC23B SEC24A SEC24D SEC31A SEC61B SEC61G SECISBP2
SELENOH SELENOK SELENOM SELENOS SENP5 SEPTIN5 SERF2 SERP1 SESN2 SETD4 SF3A2 SF3B2 SF3B4 SF3B5 SF3B6 SFSWAP SGCA SGF29 SGSM3 SGTA SH3BP5L SH3GL1 SH3GLB1 SH3TC1 SHMT2
SIAH2 SIVA1 SLC25A1 SLC25A21 SLC25A22 SLC25A28 SLC25A32 SLC25A38 SLC38A1 SLC4A1AP SLC52A2 SLC5A2 SLC66A1 SLC7A6OS SLIRP SLTM SLU7 SMAP1 SMCO4 SMG5 SMG9 SMIM10L2B SMIM26 SMOX SMTN
SNAP29 SNAP47 SNAPC2 SNRNP27 SNRPA SNRPB SNRPB2 SNRPG SNU13 SNW1 SNX11 SNX15 SNX2 SNX21 SNX24 SNX8 SOD1 SP100 SPAG7 SPART SPATA2 SPIRE1 SPSB1 SPSB2 SPSB3
SQOR SQSTM1 SRFBP1 SRP19 SRP68 SRP72 SRRM5 SRSF11 SRSF4 SRSF8 SRSF9 SRXN1 SS18L2 SSBP1 SSNA1 SSRP1 STK10 STK11 STRIP1 STUB1 STX18 STX1A STX4 STX5 SUCLG1
SUGP1 SUGT1 SUPT5H SUPV3L1 SURF1 SURF6 SWI5 SYMPK SYNGAP1 SYT8 TACO1 TAF12 TAF13 TAF1A TAF1D TALDO1 TATDN1 TAX1BP1 TBC1D10A TBC1D10B TBC1D15 TBC1D17 TBC1D20 TBC1D22A TBC1D24
TBC1D25 TBCA TBCB TCEAL6 TCEAL9 TCF25 TCP1 TDG TDP2 TEAD4 TECPR1 TECPR2 TELO2 TEN1 TERF2 TERF2IP TESK1 TEX19 TEX30 TFB2M TFE3 TFG TFPT TGDS TGIF1
THAP7 THRAP3 TIGD5 TIMM17A TIMM17B TIMM23 TIMM23B TIMM44 TIMM9 TINF2 TIPARP TIPRL TJAP1 TJP1 TLR9 TMCC2 TMEM11 TMEM151A TMEM160 TMEM183A TMEM208 TMEM216 TMEM217 TMEM222 TMEM243
TMEM258 TMEM52 TMF1 TNFAIP1 TNFAIP8L2-SCNM1 TNFRSF12A TNIP1 TNIP2 TNPO2 TOLLIP TOM1 TOM1L1 TOMM7 TOMM70 TOP3A TP53RK TPD52L2 TPRA1 TPRG1L TPT1 TRA2B TRABD TRADD TRAPPC12 TRAPPC3
TRAPPC6B TRIB3 TRIM16 TRIM25 TRIM26 TRIM27 TRIM35 TRIP10 TRMT112 TRMT2A TRMT61A TRMU TRPC4AP TRPT1 TSG101 TSLIG3A TSLP TSPYL2 TSR2 TSR3 TSSC4 TTC4 TTC7A TTC9C TTLL7
TUBGCP2 TUBGCP6 TULP3 TUT1 TVP23C-CDRT4 TXNDC9 TXNL1 TXNL4B TYW5 U2AF1 U2AF1L4 U2AF2 UAP1 UBA2 UBA5 UBALD2 UBAP1 UBB UBC UBE2D2 UBE2D3 UBE2E2 UBE2I UBE2J1 UBE2J2
UBE2K UBE2M UBE2O UBE2Z UBL5 UBOX5 UBQLN1 UBXN1 UBXN11 UBXN4 UBXN6 UCHL3 UCHL5 UCK1 UCKL1 UFC1 UFD1 UFM1 ULK1 ULK3 UNKL UPF2 UPF3B UQCC4 UQCR11
UQCRC1 UQCRFS1 USO1 USP1 USP11 USP14 USP19 USP21 USP3 USP35 USP36 USP39 UTP11 UTP18 UTP6 UXT VAPA VAPB VARS1 VCF1 VCP VCPKMT VDAC2 VDR VMA12
VPS25 VPS28 VPS29 VPS37A VPS37B VPS37C VPS72 VRK2 VRK3 VSIG2 VTA1 WASL WBP2 WBP4 WDR13 WDR24 WDR25 WDR45 WDR45B WDR5 WDR55 WDR74 WDR81 WDR83OS WFDC10B
WHR1 WIPI1 WIPI2 WRAP73 WRNIP1 WTAP XRCC1 YAE1 YAF2 YARS1 YARS2 YBEY YIF1A YJU2 YJU2B YKT6 YRDC YTHDF2 YWHAB YWHAG ZAR1L ZBTB17 ZBTB49 ZBTB7B ZC2HC1A
ZC3H10 ZC3H12A ZC3H15 ZC3H18 ZC3H3 ZCCHC17 ZCCHC7 ZCCHC9 ZDHHC16 ZFAND2A ZFAND2B ZFAND3 ZFPL1 ZFPM1 ZMYND19 ZNF142 ZNF16 ZNF222 ZNF226 ZNF251 ZNF274 ZNF275 ZNF276 ZNF324 ZNF384
ZNF385A ZNF394 ZNF410 ZNF500 ZNF526 ZNF547 ZNF583 ZNF593 ZNF598 ZNF622 ZNF688 ZNF692 ZNF7 ZNF70 ZNF706 ZNF747 ZNF763 ZNF785 ZNF787 ZNG1E ZNHIT1 ZNRD2 ZPR1 ZRSR2 ZSCAN18
ZSWIM8

Down-regulated or lower (1296):
ABCA2, ABCA5, ABCB1, ABCB6, ABCC1, ABCC4, ABCC5, ABCC6, ABCG2, ABHD13, ABHD16A, ABHD2, ABI3BP, ACAN, ACD, ACER2, ACER3, ACP2, ACSL3, ACSL5, ACTR2, ACVR2A, ADAM10, ADAM12, ADAM17,
ADAM21, ADAM32, ADAM9, ADAMTS1, ADAMTS16, ADAMTS9, ADCY6, ADCY7, ADGRA3, ADGRE5, ADGRF1, ADGRG1, ADGRG2, ADRA1B, ADRB2, AGA, AGPAT1, AGPAT4, AGPAT5, AHNAK, AIG1, AKAP1, AKAP9, ALCAM, ALG1,
ALG10B, ALG11, ALG12, ALG3, ALG5, ALG6, ALG8, ALG9, ALKBH8, ANGEL1, ANGPTL5, ANKRD44, ANKRD50, ANO10, ANO6, ANPEP, ANTXR1, ANTXR2, APH1B, API5, APLN, APLP2, APMAP, APOL6, APP,
ARHGAP19, ARHGAP21, ARHGDIB, ARHGEF26, ARL6IP1, ARL6IP5, ARMCX5-GPRASP2, ARMH4, ARSD, ARSJ, ARSK, ARSL, ASAH1, ASPH, ATAD1, ATF6, ATF6B, ATF7IP, ATG9A, ATL3, ATP10D, ATP11B, ATP11C, ATP13A3, ATP1A4,
ATP1B3, ATP2A2, ATP2B1, ATP2B4, ATP2C1, ATP6AP1, ATP6AP2, ATP6V0A1, ATP6V1C2, ATP7A, ATP9A, ATP9B, ATRN, ATXN7L3B, B2M, B3GALNT1, B3GAT3, B3GLCT, B4GALT4, B4GALT5, B4GAT1, BACE1, BACE2, BBS10, BCAP29,
BCAP31, BCOR, BGN, BLTP1, BLTP2, BMP4, BMPER, BMPR1A, BMPR2, BNC2, BPNT2, BRI3BP, BRIP1, BSCL2, BSG, BTBD3, BTN2A1, C1D, C1GALT1C1, C1GALT1C1L, C1orf141, C1QTNF6, C1QTNF9, C1R, C1S,
C2CD5, C3, C4orf46, C5orf15, C6orf89, CACNA1A, CACNG2, CADM1, CALR, CALU, CANT1, CANX, CASD1, CASP2, CAV1, CAV2, CBX5, CCBE1, CCDC126, CCDC134, CCDC14, CCDC169, CCDC47, CCDC80, CCDC88A,
CCDC89, CCN3, CCPG1, CD109, CD151, CD164, CD276, CD302, CD320, CD4, CD44, CD46, CD58, CD59, CD63, CD68, CD82, CD99, CD99L2, CDC50A, CDH11, CDH13, CDH2, CDS2, CEMIP2,
CENPF, CEP250, CEPT1, CERS2, CERS6, CFB, CFH, CHID1, CHRDL1, CHST3, CHST4, CHSY1, CHSY3, CILK1, CILP, CIPC, CKAP4, CKAP5, CLCC1, CLCN3, CLCN4, CLCN5, CLDN12, CLDND1, CLN3,
CLN5, CLSTN1, CMKLR2, CMTM6, CNIH1, CNNM3, CNOT4, CNPY3, CNPY4, CNTNAP1, CNTRL, COBLL1, COL10A1, COL11A1, COL14A1, COL1A1, COL1A2, COL4A1, COL4A2, COL5A1, COL5A2, COL6A1, COL6A2, COL6A3, COL8A1,
COMT, CORIN, CP, CPM, CPQ, CPSF6, CPT1C, CREB3L1, CREB3L2, CRIM1, CRISPLD1, CRISPLD2, CRTAP, CSDE1, CSPG4, CSRNP3, CTNND1, CTNS, CTSA, CTSB, CTSC, CTSL, CTSO, CTSV, CYB561A3,
CYB5R1, CYBRD1, CYP20A1, CYP2U1, CYP4V2, CYP51A1, DAG1, DAGLB, DCBLD2, DCN, DDOST, DDR2, DEGS1, DENND2B, DEPTOR, DERL1, DGCR2, DHCR24, DHCR7, DHFR2, DHODH, DHRS7, DHX34, DHX9, DIPK1A,
DIPK2A, DKK3, DMXL2, DNAJB11, DNAJC10, DNAJC14, DNAJC16, DNAJC3, DNASE2, DOLK, DPAGT1, DPY19L1, DPY19L2, DPY19L4, DRD1, DSC3, DSE, DSEL, DSG2, DSG3, DST, DUS4L-BCAP29, ECM1, EDEM3, EDIL3,
EEA1, EFEMP2, EGF, EGFL7, EGFR, EIF5A2, ELMOD2, ELOVL5, EMC1, EMC10, EMC3, EMC7, EMILIN1, EMP1, EMP2, ENAH, ENDOD1, ENPP2, ENPP4, ENPP5, ENTPD4, ENTPD5, EOGT, EPHA2, EPHA4,
EPHB1, EPHB2, EPHX1, ERAP1, ERG28, ERGIC1, ERGIC2, ERGIC3, ERLIN1, ERMP1, ERO1A, ERP29, ERP44, ERV3-1, ESYT1, ESYT2, ETNK1, EXD2, EXOC4, EXPH5, EXT2, EXTL2, EXTL3, FAABTP, FADS2,
FAF2, FAM20B, FAM234A, FAM234B, FAM3C, FASN, FAT1, FAT4, FAXDC2, FBN1, FBN2, FBXL2, FBXL4, FGFBP1, FGFR2, FHDC1, FIGN, FITM2, FKBP14, FKBP7, FKBP9, FKTN, FLRT2, FLT4, FLVCR2,
FMOD, FN1, FOXRED2, FRG2B, FRRS1, FRS2, FRYL, FSBP, FSTL1, FTO, FUCA1, FUCA2, FUT8, FXYD5, FZD1, FZD4, FZD5, FZD6, FZD9, G6PC3, GAA, GABRB1, GAL3ST4, GALNS, GALNT10,
GALNT11, GALNT15, GALNT2, GALNT5, GANAB, GAS2L3, GAS6, GBA1, GCNT1, GGCX, GGH, GINM1, GIT2, GLB1, GLB1L, GLB1L2, GLCE, GLE1, GLG1, GLIPR1, GLMN, GLMP, GLRB, GLT8D1, GLT8D2,
GM2A, GNPAT, GNPTAB, GNS, GOLIM4, GOLM1, GOLM2, GPAA1, GPAT4, GPATCH2L, GPC6, GPD2, GPHN, GPHRA, GPR107, GPR137C, GPR155, GPR39, GPR75, GPRASP1, GPX8, GRAMD1B, GRM3, GRN, GTF2I,
GUSB, GXYLT1, H6PD, HACD2, HACD3, HACL2, HAPLN1, HDAC9, HEATR1, HEG1, HELZ, HERC1, HERC4, HEXA, HEXB, HFE, HGSNAT, HHIPL2, HIGD2B, HLA-A, HLA-B, HLA-E, HMCN1, HMGCR, HOMER2,
HOOK3, HS2ST1, HSD17B11, HSD17B12, HSDL1, HSP90B1, HSPA12A, HSPA13, HSPA5, HSPG2, HYAL2, HYOU1, ICAM1, IFNAR1, IFNGR1, IFT172, IGF1, IGF2R, IGFBP3, IGSF3, IGSF8, IL10RB, IL13RA1, IL17RD, IL1RAP,
IL27RA, IL6ST, INHBA, INHBB, INSR, INTS2, ISLR, ITFG1, ITGA1, ITGA5, ITGAV, ITGB1, ITGB8, ITGBL1, ITIH5, ITM2C, ITPR2, JAG1, JAM3, JKAMP, KIAA0319L, KIAA0586, KIAA2013, KIDINS220, KIF20A,
KIF6, KIRREL1, KLRG2, KRABD2, KTN1, LAMA4, LAMB1, LAMB3, LAMC1, LAMP1, LAMP2, LANCL1, LAPTM4A, LAPTM4B, LARS2, LBR, LCLAT1, LDLR, LDLRAD3, LEPROT, LEPROTL1, LGMN, LHFPL6, LIFR, LMAN1,
LMAN2, LMAN2L, LMBR1, LMBRD1, LMBRD2, LMF2, LMLN, LMNB2, LNPEP, LNPK, LOX, LOXL2, LOXL3, LPAR1, LPAR4, LPAR6, LPCAT3, LPCAT4, LPGAT1, LPL, LRIG2, LRIG3, LRP10, LRP11, LRP12,
LRP6, LRP8, LRPAP1, LRRC15, LRRC17, LRRC66, LRRC8D, LRRC8E, LRRN3, LRRTM2, LTBP1, LTBP3, LUM, M6PR, MAGI3, MAGT1, MAL2, MAMDC2, MAMLD1, MAN1B1, MAN2A1, MAN2A2, MAN2B2, MANBA, MANEA,
MARCHF6, MAT2A, MATN2, MATR3, MBD5, MBNL1, MBNL2, MBTPS1, MBTPS2, MCFD2, MDN1, MED14, MEGF8, MEGF9, MEIS1, MESD, METAP1, MFAP3, MFAP4, MFGE8, MFSD1, MFSD11, MFSD8, MGAT5, MIA3,
MIGA1, MINPP1, MKI67, MLEC, MLLT10, MMGT1, MMP12, MMP14, MOXD1, MPG, MPP7, MPPE1, MRC2, MRTFB, MSMO1, MTDH, MTMR10, MUL1, MXRA5, MYADM, MYCBP2, MYH10, MYOF, MYORG, NAALADL2,
NAGA, NAGPA, NALCN, NAPEPLD, NAT10, NAT8, NAV2, NCAM1, NCAPD2, NCEH1, NCSTN, NDC1, NDFIP2, NECTIN1, NECTIN3, NEGR1, NEMP1, NEMP2, NEO1, NEU3, NFASC, NFE2L1, NFIA, NFIX, NHLRC3,
NID1, NIN, NKRF, NLGN4Y, NNT, NOMO1, NOMO2, NOTCH2, NOTCH2NLC, NPC1, NPR2, NPRL2, NPTN, NPTXR, NRK, NRP1, NRP2, NSF, NT5E, NTN5, NUCB1, NUCB2, NUTM1, NXPE3, NXPE4,
OBI1, OLFML2B, OR2M3, OS9, OSMR, OSTM1, OTUD6B, P2RX7, P3H1, P4HA1, P4HA2, P4HB, PACC1, PALLD, PAMR1, PANX1, PCDH18, PCDHB2, PCDHGA10, PCDHGA11, PCDHGA12, PCDHGA2, PCDHGA3, PCDHGA4, PCDHGA5,
PCDHGA6, PCDHGA7, PCDHGA9, PCDHGB2, PCDHGB4, PCDHGB5, PCDHGB6, PCDHGB7, PCDHGC3, PCDHGC4, PCDHGC5, PCNX4, PCOLCE, PCOLCE2, PCSK1, PCSK2, PCSK7, PCSK9, PCYOX1, PCYOX1L, PDCD1LG2, PDE3A, PDGFRA, PDIA3, PDIA4,
PDIA5, PDIA6, PEG10, PEX11B, PGAP1, PGAP2, PGAP3, PGAP4, PHC3, PHTF2, PIAS1, PIGB, PIGF, PIGG, PIGK, PIGM, PIGN, PIGO, PIGS, PIGT, PIGU, PIGV, PIK3C2G, PIK3R4, PKN2,
PLA2G15, PLAU, PLBD1, PLBD2, PLD3, PLOD1, PLOD2, PLOD3, PLPP6, PLS3, PLXNA2, PNKD, POC1B-GALNT4, POFUT1, POGLUT1, POGLUT2, POGLUT3, POLH, POLR1F, POMK, POMT1, PON2, POSTN, PPIB, PPIC,
PPM1H, PPP1R3B, PPP3CA, PPT1, PRAG1, PRCP, PRDM1, PRDM10, PRDX4, PRKCSH, PRKDC, PRNP, PROC, PROS1, PRPF8, PRR29, PRRG1, PRRT1B, PRSS23, PRSS35, PSEN1, PSEN2, PSMA8, PTBP3, PTCH1,
PTDSS1, PTGFRN, PTK7, PTPN14, PTPRF, PTPRK, PTPRM, PTPRS, PXDN, PXMP2, PXMP4, PXYLP1, PYDC1, QSOX1, R3HDM1, RAB5B, RAB7B, RAET1E, RAET1G, RAPGEF6, RASAL2, RBFOX2, RBM12, RBM14-RBM4, RCAN3,
RCN3, RDH11, RECK, REEP5, RELL1, RESF1, RETSAT, RFPL4B, RFT1, RFWD3, RHBDD1, RHBDF2, RNASE4, RNF13, RNF141, RNF144A, RNF145, RNF213, RNF26, RPN1, RPN2, RPS10-NUDT3, RRBP1, RTL3, RTN3,
S1PR3, S1PR5, SAMD15, SAMD8, SARAF, SAXO1, SC5D, SCAMP1, SCAMP2, SCAMP3, SCARB2, SCD, SCG3, SCGB1D1, SCN2A, SCPEP1, SDC1, SDC2, SDC3, SEC11A, SEC14L3, SEC61A1, SEC61A2, SEC63, SEL1L,
SELENOI, SELENON, SELENOT, SEMA3A, SEMA3C, SEMA4B, SEMA4F, SERINC1, SERINC3, SERPINA2, SERPINB12, SERPINB5, SERPINE1, SERPING1, SERPINH1, SERPINI1, SF3B3, SFT2D2, SFTPA2, SGCB, SGCE, SGMS2, SGPL1, SGSH, SHISA5,
SHMT1, SHPRH, SIAE, SIDT2, SIK2, SIL1, SKIC3, SLC12A2, SLC12A4, SLC12A6, SLC13A4, SLC16A1, SLC16A2, SLC16A7, SLC16A9, SLC19A1, SLC19A3, SLC1A5, SLC23A1, SLC24A1, SLC25A30, SLC25A35, SLC25A44, SLC25A51, SLC26A2,
SLC29A1, SLC2A10, SLC2A12, SLC2A13, SLC2A3, SLC30A1, SLC30A6, SLC30A7, SLC35A1, SLC35A3, SLC35A5, SLC35B2, SLC35B4, SLC35D1, SLC35F5, SLC35G1, SLC36A1, SLC37A3, SLC37A4, SLC38A1, SLC38A12, SLC38A2, SLC38A7, SLC38A9, SLC39A1,
SLC39A10, SLC39A11, SLC39A14, SLC39A6, SLC39A7, SLC39A9, SLC41A1, SLC41A3, SLC43A3, SLC44A1, SLC44A2, SLC46A3, SLC47A1, SLC49A4, SLC4A8, SLC5A3, SLC5A6, SLC60A2, SLC61A1, SLC66A3, SLC6A17, SLC6A6, SLC6A9, SLC71A1, SLC7A1,
SLC7A11, SLC7A8, SLC8A3, SLC9A7, SLC9A8, SLC9A9, SLC9B2, SLC9D1, SLCO3A1, SLITRK4, SLTM, SMAD9, SMPD1, SNAI2, SNTB2, SNX14, SNX25, SNX27, SOAT1, SORCS1, SP8, SPAAR, SPAM1, SPARC, SPCS3,
SPESP1, SPIN4, SPINK6, SPOCK1, SPPL2A, SPPL2B, SPTLC1, SPTLC2, SQLE, SRPRA, SRPX, SSR1, ST7L, STEAP3, STIM1, STIM2, STING1, STK38, STOM, STS, STT3A, STT3B, STXBP4, SULF1, SULF2,
SUMF1, SUMF2, SUN1, SUN2, SUOX, SURF4, SUSD5, SUSD6, SV2A, SYNE2, SYPL1, SYT12, TACC1, TAF9B, TAPBP, TBC1D5, TBCK, TCN2, TCTN1, TCTN3, TECR, TENM3, TET1, TEX2, TEX261,
TEX264, TF, TFPI, TFRC, TGFB2, TGFB3, TGFBI, TGFBR1, TGOLN2, THADA, THBS1, THBS3, THSD4, THY1, TLDC2, TLR2, TLR3, TM2D2, TM2D3, TM4SF1, TM7SF3, TM9SF1, TM9SF2, TM9SF3, TM9SF4,
TMBIM1, TMBIM6, TMCO1, TMED10, TMED2, TMED4, TMED5, TMED9, TMEM106B, TMEM107, TMEM109, TMEM117, TMEM123, TMEM131, TMEM131L, TMEM138, TMEM144, TMEM154, TMEM161A, TMEM161B, TMEM168, TMEM175, TMEM181, TMEM184C, TMEM185B,
TMEM192, TMEM200A, TMEM209, TMEM231, TMEM245, TMEM248, TMEM25, TMEM254, TMEM33, TMEM38B, TMEM39B, TMEM41A, TMEM43, TMEM59, TMEM63A, TMEM63B, TMEM67, TMEM68, TMEM87A, TMEM87B, TMEM94, TMEM97, TMEM9B, TMPPE, TMTC3,
TMTC4, TMX1, TMX2, TMX3, TMX4, TNFRSF10D, TNFRSF11B, TNFRSF19, TNFRSF9, TNFSF15, TNNC1, TNRC6B, TOP2A, TOR1A, TOR1AIP1, TOR1AIP2, TOR1B, TPBG, TRAF5, TRAM1, TRAM1L1, TRAM2, TRERF1, TRIM67, TSPAN12,
TSPAN14, TSPAN3, TSPAN4, TSPAN5, TSPAN6, TTC13, TTC17, TTC21B, TTC24, TWSG1, TXNDC12, TXNDC15, TXNDC16, TYW1, TYW1B, UBAC2, UBE2V1, UBE4A, UGCG, UGGT1, UGGT2, ULBP2, ULBP3, URB2, USF3,
USP13, USP28, USP30, USP54, UTP20, UTRN, UXS1, UXT, VANGL1, VCAN, VCL, VDAC2, VLDLR, VMA21, VMP1, VOPP1, VPS13A, VPS13C, VPS8, WDFY1, WDR11, WDR44, WLS, WNT5A, XKR5,
XPO1, XPR1, XYLB, XYLT1, YY2, ZBTB25, ZC4H2, ZDHHC13, ZDHHC15, ZDHHC17, ZDHHC20, ZDHHC5, ZDHHC6, ZDHHC9, ZFHX4, ZFP1, ZFP62, ZFX, ZKSCAN8, ZMPSTE24, ZMYM3, ZNF100, ZNF132, ZNF217, ZNF268,
ZNF28, ZNF280C, ZNF285, ZNF292, ZNF354C, ZNF382, ZNF442, ZNF462, ZNF512, ZNF573, ZNF594, ZNF611, ZNF624, ZNF654, ZNF66, ZNF701, ZNF721, ZNF780A, ZNF780B, ZNF813, ZNRF3

Gene list: GSE151090 0 V 4 VERTEPORFIN HUMAN
Study: GSE151090
